CPC019 HEPG2 6H-BRD-K71303366-10.0
Homo sapiens, Enrichr library LINCS L1000 Chem Pert

Set type: genes differentially expressed after treatment with a drug or compound
Resource: https://clue.io/

Up-regulated or higher (39):
- AK2 (adenylate kinase 2)
- HMOX1 (heme oxygenase 1)
- CLN5 (CLN5 lysosomal BMP synthase)
- MAP4K5 (mitogen-activated protein kinase kinase kinase kinase 5)
- ZNHIT6 (zinc finger HIT-type containing 6)
- HMBS (hydroxymethylbilane synthase)
- NR3C1 (nuclear receptor subfamily 3 group C member 1)
- ATXN2L (ataxin 2 like)
- ABCE1 (ATP binding cassette subfamily E member 1)
- ATF2 (activating transcription factor 2)
- ARID4A (AT-rich interaction domain 4A)
- CMAS (cytidine monophosphate N-acetylneuraminic acid synthetase)
- INPP5D (inositol polyphosphate-5-phosphatase D)
- ZWILCH (zwilch kinetochore protein)
- ALG12 (ALG12 alpha-1,6-mannosyltransferase)
- HOXA11 (homeobox A11)
- CD163 (CD163 molecule)
- APMAP (adipocyte plasma membrane associated protein)
- OGT (O-linked N-acetylglucosamine (GlcNAc) transferase)
- APOE (apolipoprotein E)
- CCDC30 (coiled-coil domain containing 30)
- H2BC21 (H2B clustered histone 21)
- FERMT2 (FERM domain containing kindlin 2)
- IGHM (immunoglobulin heavy constant mu)
- NR0B1 (nuclear receptor subfamily 0 group B member 1)
- AHNAK (AHNAK nucleoprotein)
- BCL10 (BCL10 immune signaling adaptor)
- TBC1D1 (TBC1 domain family member 1)
- EI24 (EI24 autophagy associated transmembrane protein)
- EIF2S2 (eukaryotic translation initiation factor 2 subunit beta)
- KCNQ1 (potassium voltage-gated channel subfamily Q member 1)
- REX1BD (required for excision 1-B domain containing)
- NR0B2 (nuclear receptor subfamily 0 group B member 2)
- C5 (complement C5)
- API5 (apoptosis inhibitor 5)
- RSU1 (Ras suppressor protein 1)
- NUDT21 (nudix hydrolase 21)
- TMEM230 (transmembrane protein 230)
- GPER1 (G protein-coupled estrogen receptor 1)

Down-regulated or lower (37):
AAK1, ADGRE5, APOBEC3A, APOBEC3B, ASGR1, BEX4, BPHL, BTN2A3P, CDK10, CEP350, CEP57, CLSTN1, CNMD, CNOT6, CPNE3, CRIPT, CYP1A2, DDX19A, DNTTIP2, DR1, EAF2, ECEL1, ECM1, EIF5A2, FAM131B,
FYN, HNRNPH2, HNRNPH3, KDM6A, KRAS, MAN2B1, MYO1F, NRG1, PCLAF, RC3H2, TRIM38, TUBB6
